# REXO5

Organism: Homo sapiens
Source: CM4AI KOLF21J CRISPRi Gene Perturbation Atlas, Harmonizome

Up-regulated genes (218):
OR51A7, CIST1, CABCOCO1, TMED6, CAPN9, OR2B6, SLC16A3, ST6GALNAC1, GDF6, NOD2, EXO5, PIK3R1, ZFAND1, SOSTDC1, ASPN, MIOX, ARHGDIB, CYS1, OAZ3, FOXC2, LRRC73, CLIC5, SLIT1, OR52E5, SNTN,
SULT1A2, ERICH5, TBXAS1, TLK2, OR2A25, PRCD, RGS21, H3-7, TMEM269, WNT8B, EXOC1L, ZNF446, CBLN3, PCDHB9, TGFB3, PHF24, TEX55, LRRC10B, ALKBH5, XAF1, MGAM2, VTCN1, PUS3, GCKR, SLITRK6,
SPATA16, LY6G5C, CCR4, CSTPP1, UBE2V2, NT5C1A, TMPRSS12, KCNIP1, FUT3, ZFP92, VAV1, TRPM1, IFT140, SERPIND1, LY6L, LILRA6, STYXL2, TGM6, SHBG, PLIN4, GRXCR2, BHMT2, PRSS53, FGF7, ERAS,
C1QTNF2, MAGEB1, B3GALT2, ANXA3, H2BC1, NOX1, DLX4, PPEF1, MCEMP1, FRMPD4, ERICH6B, COASY, LCN15, PCDHGB1, HK3, PRR4, TDRD9, EXD1, POPDC2, SLC36A2, GJB1, CMTM5, OR14A16, CYLC1, FAM216B,
CETN2, MIP, MAS1, PROKR1, MEIOSIN, UTS2, CCR6, BHLHA9, ELAC2, TMEM119, KIF12, F9, TFEB, BAHCC1, OR51I2, METTL27, PCDHGA3, THTPA, GABRA4, SERPINB12, WIPF2, BMP5, RAET1E, CFAP107, MAGED4,
VIPAS39, NRN1, TNS4, CSF1R, TFPT, ZNF804A, ADAM2, SIX1, THEM5, MS4A6E, DMP1, BLTP1, SMIM45, CMTM2, TCF23, H2AC12, MICOS10-NBL1, CXCL2, FAM177B, SH3D19, CSTL1, POLR3E, DYTN, ZNF319, ECM1,
LDHAL6A, GALR3, SLC38A3, KISS1, NDRG2, FLNB, GPR22, CD68, ANGPTL6, PTX3, ICAM5, ADAMTS1, DENND2D, GPR75, RGS4, LGALS12, DOK6, DNASE1L2, WNT16, PARVG, OR2A12, DQX1, DLX6, OTOP1, MS4A18,
HYAL3, SPEM1, OOSP1, ANKRD66, MYRFL, STAP2, AMN, ABCG8, CD8B2, EVI5L, ITGB3, TRPV3, LRRIQ4, DNAJC5B, TAS2R19, IL23R, CDCP2, PGK2, SFXN5, CLDND2, MMP3, SPMIP1, FOXS1, MYEOV, LRRK1,
VAPB, SCGB2B2, RAMP3, CHRNA6, GLB1L3, IRX4, NDST4, CSNK2A3, IL9R, ABHD13, ATP13A4, STK31, CD200R1, TP53AIP1, ADH1A, SLX1A, SCRIB, CFAP184
